Organism: Homo sapiens
Source: BioGRID ORCS
Library: Human CRISPR Library v.1.1 (CRISPRn, knockout, Cas9)
Format: Pool, negative selection
Genes scored: 17995
Analysis: BAGEL
Hit criterion: Score.1 (Bayes Factor) > 0.0
Study: Behan FM (2019), PMID 30971826

Hits (440):
SNRPG, RPS15, PSMB6, RPS8, SBDS, POLR2A, SRP54, PSMA7, RAD51, DTL, RPA1, PSMA1, AURKB, CENPN, YBX1, PSMB3, SRSF3, RPS4X, RPS28, RPL34, LCE1A, H2BC7, FAM86B1, BCL2L2-PABPN1, RRM1,
SNRPA1, WEE1, PHF5A, ACTR10, DEFB4A, GINS2, KIF11, HAUS3, POLD1, RPL6, PRPF38A, PRPF8, RAN, ITGAV, RPL18A, MAD2L1, DARS1, PSMA3, GPX4, RAC1, BIRC5, RPL3, GINS1, RPL13, ISCU,
SMU1, CSE1L, PUF60, PSMC6, GTF2B, ABCE1, GTPBP4, RPL32, VCP, ERH, PSMA2, RPL26, CDK1, RPAP1, LCE2B, LSM2, NCBP2, TRAPPC3, ACTR2, NSF, PLK1, POLR2F, TOP2A, FBXW11, WDR33,
COPB2, RPL21, POLR2B, CCT4, CDC27, SSU72, MED31, KIN, SF3A3, TRAPPC1, SRSF1, RPS3, MFAP1, RPL10A, U2AF1, SNAPC1, H2BC9, EIF3B, MED6, LCE1E, PSMD11, XAB2, INTS11, SF3B5, PRPF19,
TINF2, CDC7, POLR2G, PAFAH1B1, RPS7, MED11, COPB1, SKA1, TONSL, FARSB, PREB, CHMP2A, UBL5, RPS13, ORC6, RPS19, RPA3, RPLP1, BANF1, EIF3F, MTBP, SRSF2, PPP3CB, TOP3A, DBR1,
ANAPC4, KIF23, RPL27A, PPP1CB, H2BC15, CDC16, PRPF4, HAUS4, CCT3, SARS1, CDK7, RPL24, POLR3A, DUT, RPL36, EIF1AX, HAUS1, RPL31, SS18L2, HARS1, SNRPD3, ALYREF, PSMD6, SPC25, SNRPD1,
RPS15A, RPL17, TARS1, SNU13, SF3B3, SMC4, PFDN6, SUPT16H, KPNB1, MZT1, RPL8, RMP64, MIS12, PMPCB, KRTAP5-10, PSMC5, MED28, RRN3, RPL23A, PSMA4, RPL15, IQCB1, YJU2, PSMD12, CDC123,
CKAP5, PHB2, BUD31, RPS20, TCP1, BRF2, EIF2S1, DDX47, POLR2D, SART3, RPS12, CTDP1, RPL37A, PPIL2, POLE, CHEK1, SMG6, NEDD8, SPOUT1, VIRMA, POLR2C, PHB1, ZNG1C, H2BC3, PSMD3,
IPO11, FBXO5, BCL2L1, PRC1, TUBA1B, POLR2E, LSM4, POLR1B, BCCIP, RPL14, POLR3B, SRP19, EIF4A3, ANAPC10, USP39, EIF3A, TMA7, CARS1, ERCC6L, RPS21, RAMAC, RPS24, KRTAP9-4, ESPL1, TXN,
RPL18, RTF2, CCT8, CDC23, RPS11, DAD1, TUBGCP2, FCF1, USPL1, KCMF1, SCFD1, NUP93, RPL23, NDUFC2-KCTD14, CDK2, RHEB, RPL12, RPL38, H2BC4, DONSON, POMP, SF1, EIF4E, CDC42, WARS1,
GPN1, NUCLEOLIN, DDB1, LSM6, AARS1, HSPA8, PPA1, TOP1, SNRPE, NARS1, GTF3C2, GNL3, RPS25, HMGCS1, PSMD1, NUTF2, RPL11, UBE2I, NIFK, NUBP1, RPL7L1, HJURP, POLR3F, ARL2, NCAPD2,
LSM3, XPO1, DCTN6, RPS27A, RPS23, RPL5, MAK16, COPZ1, SF3B6, MAP1LC3B, USP5, RPS9, PMPCA, ARF4, PRIM1, NSL1, SMNDC1, CENPM, CCT5, THOC2, NAPA, SNRPB2, MCM6, VARS1, SPC24,
UBR4, RBM17, CHAF1B, RCL1, DEFB106B, GOLGA6A, KRTAP4-11, PNO1, EIF2B4, NUP43, LSM5, GTF2E2, PSMB7, KAT8, PHGR1, ISG20L2, DDX56, EFTUD2, YARS1, RPL30, RPS18, ACTR3, ISCA1, MMS22L, SLU7,
DHDDS, RBMX, POLR2L, RARS1, PHAX, LSM7, CDC6, KANSL2, PTTG1, RBBP4, SEC61G, RPS5, NCKAP1, SEPSECS, DDX59, POLR2K, TXNL4A, VPS28, KIF18A, LONP1, RFC4, SRSF7, EIF2B3, CENPK, GGPS1,
YKT6, RGPD6, TIMELESS, PFDN1, SSX2, ELOC, CLSPN, NUF2, GRPEL1, THOC1, ATP6V1D, QARS1, GGTLC2, RPS14, ITGB5, COPS5, SMC6, ELF2, RPAP2, CLP1, SNRPF, RPL19, IK, NHLRC2, SMC3,
IFNA4, INTS9, HAUS2, UTP15, RPS6, NUP88, SNRPD2, PRPF31, PDCD11, MTREX, CIAO2B, SNAPC2, RFC3, CFHR5, EIF5, ZNF431, TUBA1C, POLA2, PTPN11, ABCB7, DDX3X, CDC73, SNX6, KRTAP5-6, SGO1,
FBL, POLR1F, TUBG1, PSMB4, NUP160, PSMC3, LARS1, XRN2, PAK1IP1, KRTAP5-11, NUP54, PSMC1, ATP6V1B2, TICRR, RPL36A, PRELID3B, PDPK1, ANAPC5, POLR1C, SAP30BP, ATP6V1E1, ARPC4, RPL7A, CENPE, PRKRA,
PSMA5, GOLGA6B, RASA4, RPA2, PRAMEF11, MT1H, CTAGE9, TSR2, PLA2G10, MED7, OPA1, RRP1, URI1, CCNK, TRAPPC2

Screen: Cell-essential genes in YH-13
Genes with a Scaled Bayesian Factor (BF) greater than 0 were identified as fitness genes (hits) for this cell line in this CRISPR screen. The modified BAGEL analysis computed gene-level BFs by the sgRNAs by averaging them instead of summing them. A 5% FDR threshold was used.
Cells: YH-13 (Glioblastoma Cell Line)
Setup: Timecourse, 14 Days
Phenotype: cell proliferation
